Gene list: 24hr phenylbutazone
Species: Rattus norvegicus
Database: Enrichr library TG GATES 2020
Set type: genes differentially expressed in rat or human cells and tissues after a compound
Resource: https://toxico.nibiohn.go.jp/english/

Genes (257):
2610008E11Rikl, Aadac, Abcb1a, Abcb9, Abcc2, Abcc3, Abi3bp, Acly, Acsm3, Acyp2, Adh7, Adrm1, Ahsa1, Akap12, Akr7a3, Aldh1a3, Aldh1b1, Als2cl, Anapc2, Ano7, Anxa7, Apmap, Apol7a, Arhgef37, Arrdc4,
Tat, Atp1b1, Atrn, Avpr1a, Bambi, Bbox1, Bcl6b, Bmf, C1h19orf33, Ca14, Ca3, Caprin2, Casp4, Cav2, Cavin3, Ccl21, Ccn2, Ccnd1, Cdc42ep3, Cdk14, Cemip, Cep76, Cers6, Chchd6, Chic1,
Cltb, Cmtm6, Cmya5, Copg2, Coq10a, Creld2, Crem, Cyfip2, Cyp17a1, Cyp1a1, Cyp2t1, Cyp3a23-3a1, Cyp3a9, Cyp4f6, Cyp7a1, Ddhd1, Dennd2a, Dph3, Dusp6, Dynlt3, Ednra, Lbp, Elovl5, Elovl6, Eri2,
Fads2, Fads3, Fasn, Fbln5, Fgf21, Fgl1, Fgl2, Fmo1, Foxn3, Fzd1, Gadd45a, Gadd45g, Gbp2, Glyatl2, Gpd1l, Gpx2, Grb7, Grem2, Gsr, Gsta3, Gstp3, Gulo, Heatr4, Hibch, Hsd11b2,
Htatip2, Id4, Ift25, Igf2bp3, Igfals, Il1r1, Irak1, Irak3, Irs2, Irs3, Jak3, Josd2, Junb, Krt87, Kyat1, Kynu, L3hypdh, Lcmt1, Lgsn, LOC100910973, LOC102546992, LOC501038, Lox, Lurap1l, Ly75,
Lyz2, Mapkapk2, Mcm4, Mgst3, Mims2, Mkrn1, Mmd2, Mnd1, Mrps33, Msl3l2, Mtmr7, Myo1b, Myorg, Nampt, Nectin2, Net1, Neto2, Neurl1, Nid2, Nlrx1, Nob1, Noct, Nol3, Npas2, Nr3c1,
Nrep, Nt5dc1, Nt5e, Orm1, Osbpl11, Otud1, Palm2akap2, Papss2, Paqr9, Pcdh18, Pde4b, Pdk1, Phgdh, Phtf1, Pik3r1, Pip4p2, Pklr, Pla2g12a, Pm20d2, Pmepa1, Ppp1r3b, Prkcz, Prodh2, Prps2, Prr5,
Prxl2b, Psma1, Psma7, Psmb3, Psmb4, Psmb5, Psmc4, Psmd1, Psmd13, Psmd14, Psmd2, Ptgr1, R3hdm2, Rbfa, Rex1bd, Rgs16, Rgs5, Rin2, Rmdn2, Rnase4, Rnpepl1, Rprm, Scd, Scnn1a, Sds,
Sdsl, Sectm1b, Sema3c, Serpina6, Sesn2, Sez6, Sgk1, Shisa3, Slc13a3, Slc13a4, Slc17a2, Slc22a23, Slc25a15, Slc2a2, Slc2a5, Slc34a2, Slc35e3, Slc37a4, Slc6a6, Slco1a6, Slpi, Smad7, Snrpa1, Snx10, Socs3,
Sox4, Sox7, Spon2, Sqle, Sri, Stac3, Steap3, Thrsp, Tinagl1, Tmem144, Tmem184c, Tmem97, Tnfaip2, Tnfrsf1a, Tom1l2, Trib3, Tsc22d1, Tspyl4, Txnrd1, Ugdh, Ugt2b1, Unc5cl, Usp14, Vav2, Whamm,
Xiap, Xpnpep2, Zeb2, Zfand2a, Zfp266, Znrf1, Zwint
